Organism: Homo sapiens
Source: Harmonizome dataset CM4AI KOLF21J CRISPRi Gene Perturbation Atlas
Set type: gene perturbation
Association: gene-gene perturbation associations by differential expression of gene A following perturbation of gene B
Measurement: gene expression by RNA-seq

Increased expression (222):
SLC5A2, ASCL5, TNS4, GALNT9, SPATA25, CXCL1, HSPA1L, UAP1L1, HYKK, IL16, CTF1, TRPM1, NOS3, CLCA4, NCAN, SUN3, MST1, PNMA8B, KCNE4, GBA1, CNR2, GBX1, ADAM11, OXT, FAIM2,
SLC17A1, ACP4, VWA3A, OR2B6, KCNJ4, LRRC55, SLC25A41, MUC1, PON1, SP9, UMOD, IL2RB, TMC8, SON, BMP8A, SULT1A4, KHDC3L, GPHB5, CRIP1, C8orf74, C3orf22, CA7, FOXJ1, LRRC63, HBZ,
MUC22, GPR22, TNFSF10, FAM86B2, GCKR, GRIA2, NEU4, GRXCR2, LIPH, SPATA31F3, SLC7A13, SPI1, PDF, SLC2A9, ZMYM3, TMEM190, F5, CLEC6A, CAVIN2, GPRASP3, CFAP141, EPCIP, FAM240C, IRF2-DT, LOC124903233,
H4C14, SMIM43, ACP7, ARMH2, CNTN6, LTF, DMP1, FOXD1, ACTL10, CPED1, HBA2, LAPTM5, ENPP6, TNFRSF13B, STAR, PEX12, PTP4A1, ZNF350, C7orf57, PRR18, C1QTNF9, GZMM, TLR1, IL5, TMEM235,
LRRD1, C2CD4B, P2RX1, EGR2, IER5L, MAPK11, NUTM2B, PTPN22, LY96, AMER3, CMPK2, PPEF2, POTEJ, POTEI, ARL13A, APOL1, B4GALNT2, PIK3R6, ANKS4B, COMP, GNG8, CBX8, APOC2, CREG2, P2RY13,
AKNAD1, CDHR5, CTAGE9, ARR3, GCNT3, OXGR1, SOWAHA, ISL1, PCDHGB4, STAB2, ZP2, DES, KCNH3, TNFSF4, CLNK, TMEM88, ASCL1, IRX1, EVI2A, RDH16, R3HDML, CEBPD, OR5A1, DHRS9, PFKFB1,
BTBD16, CLEC18B, PMCH, SORBS1, C22orf39, SLC22A7, IFITM10, ANXA1, SYTL4, CD28, DCT, ERVV-2, DAPL1, HTR4, AMDHD1, SERPINB8, LHB, TGM7, FNDC7, SLC37A2, EBF4, EML2, E2F8, ASPM, PSMD4,
SLC8A1, THSD4, PDCL3, DYNLRB1, MED10, HIKESHI, PTRH2, MRPS35, CENPX, GTSF1, ZNF675, DRC3, INSL3, MICALL2, ZNF471, DNAJA1, KCND3, UBP1, ALG12, GOLT1B, GARIN1B, DLG4, CRYBG2, CBLB, PROCA1,
SLU7, PRTG, FAM120AOS, SLC30A3, EPS8L2, EXOC3, BLOC1S4, ASTN1, H1-4, GPR180, TICRR, FNTB, PTCHD1, NSD2, HLA-DMA, ARHGEF26, DHRS11, HAVCR2, CEP164, ACAP1, ATP6V1D, WDR73

Decreased expression (88):
- AP1G2 (adaptor related protein complex 1 subunit gamma 2)
- IL17RB (interleukin 17 receptor B)
- MYLK4 (myosin light chain kinase family member 4)
- CILP2 (cartilage intermediate layer protein 2)
- SLC25A10 (solute carrier family 25 member 10)
- LOX (lysyl oxidase)
- EPHA5 (EPH receptor A5)
- TENT5C (terminal nucleotidyltransferase 5C)
- GRIP2 (glutamate receptor interacting protein 2)
- CHTF8 (chromosome transmission fidelity factor 8)
- ATG4A (autophagy related 4A cysteine peptidase)
- ACVR1C (activin A receptor type 1C)
- SFN (stratifin)
- TIE1 (tyrosine kinase with immunoglobulin like and EGF like domains 1)
- NPSR1 (neuropeptide S receptor 1)
- CC2D2B (coiled-coil and C2 domain containing 2B)
- SLC23A1 (solute carrier family 23 member 1)
- FRMPD2 (FERM and PDZ domain containing 2)
- PF4V1 (platelet factor 4 variant 1)
- TDRD1 (tudor domain containing 1)
- CXCL2 (C-X-C motif chemokine ligand 2)
- CA4 (carbonic anhydrase 4)
- POU5F2 (POU domain class 5, transcription factor 2)
- CPNE5 (copine 5)
- NICN1 (nicolin 1, tubulin polyglutamylase complex subunit)
- PTCH2 (patched 2)
- SDS (serine dehydratase)
- TAS1R1 (taste 1 receptor member 1)
- ZNF843 (zinc finger protein 843)
- P2RX3 (purinergic receptor P2X 3)
- CATSPERQ (catsper channel auxiliary subunit theta)
- KISS1 (KiSS-1 metastasis suppressor)
- CHI3L2 (chitinase 3 like 2)
- GLIPR1L2 (GLIPR1 like 2)
- SLC9A2 (solute carrier family 9 member A2)
- CXCR4 (C-X-C motif chemokine receptor 4)
- TREH (trehalase)
- PCDHGA7 (protocadherin gamma subfamily A, 7)
- CFAP45 (cilia and flagella associated protein 45)
- CFAP46 (cilia and flagella associated protein 46)
- CDK2AP2 (cyclin dependent kinase 2 associated protein 2)
- TAF2 (TATA-box binding protein associated factor 2)
- GALNT16 (polypeptide N-acetylgalactosaminyltransferase 16)
- ZNF707 (zinc finger protein 707)
- SLC9A8 (solute carrier family 9 member A8)
- MAPRE2 (microtubule associated protein RP/EB family member 2)
- MTRF1L (mitochondrial translation release factor 1 like)
- RANGAP1 (Ran GTPase activating protein 1)
- MROH7 (maestro heat like repeat family member 7)
- SENP6 (SUMO specific peptidase 6)
- TENT2 (terminal nucleotidyltransferase 2)
- OPHN1 (oligophrenin 1)
- TMEM53 (transmembrane protein 53)
- THRB (thyroid hormone receptor beta)
- BLOC1S2 (biogenesis of lysosomal organelles complex 1 subunit 2)
- SLC50A1 (solute carrier family 50 member 1)
- ZNF175 (zinc finger protein 175)
- DCAF12L1 (DDB1 and CUL4 associated factor 12 like 1)
- OTUD1 (OTU deubiquitinase 1)
- H2BC18 (H2B clustered histone 18)
- DAPK3 (death associated protein kinase 3)
- IFRD2 (interferon related developmental regulator 2)
- NUP153 (nucleoporin 153)
- LSM5 (LSM5 homolog, U6 small nuclear RNA and mRNA degradation associated)
- PCYT1B (phosphate cytidylyltransferase 1B, choline)
- ABCC6 (ATP binding cassette subfamily C member 6)
- INVS (inversin)
- WFS1 (wolframin ER transmembrane glycoprotein)
- CCNL1 (cyclin L1)
- PLXNA4 (plexin A4)
- HAP1 (huntingtin associated protein 1)
- SF3B3 (splicing factor 3b subunit 3)
- KLHL28 (kelch like family member 28)
- SLC4A5 (solute carrier family 4 member 5)
- PCDH10 (protocadherin 10)
- UQCC5 (ubiquinol-cytochrome c reductase complex assembly factor 5)
- TP73 (tumor protein p73)
- MYCBPAP (MYCBP associated protein)
- SF1 (splicing factor 1)
- C1QTNF3 (C1q and TNF related 3)
- FBXL6 (F-box and leucine rich repeat protein 6)
- PSPH (phosphoserine phosphatase)
- KLF16 (KLF transcription factor 16)
- ANGPT2 (angiopoietin 2)
- POC5 (POC5 centriolar protein)
- ATP6V0C (ATPase H+ transporting V0 subunit c)
- PFN1 (profilin 1)
- MAPK3 (mitogen-activated protein kinase 3)

Gene set: MAP3K14
mitogen-activated protein kinase kinase kinase 14. This gene encodes mitogen-activated protein kinase kinase kinase 14, which is a serine/threonine protein-kinase. This kinase binds to TRAF2 and stimulates NF-kappaB activity. It shares sequence similarity with several other MAPKK kinases. It participates in an NF-kappaB-inducing signalling cascade common to receptors of the tumour-necrosis/nerve-growth factor (TNF/NGF) family and to the interleukin-1 type-I receptor. [provided by RefSeq, Jul 2008] (NCBI Entrez Gene Database, 9020)
